Organism: Homo sapiens
Source: Harmonizome dataset Tahoe Therapeutics Tahoe 100M Perturbation Atlas
Set type: drug perturbation
Association: gene-drug perturbation associations by differential expression of gene following drug perturbation
Measurement: gene expression by RNA-seq

Increased expression (100):
- COL11A1 (collagen type XI alpha 1 chain)
- CADM2 (cell adhesion molecule 2)
- COL5A2 (collagen type V alpha 2 chain)
- PCLO (piccolo presynaptic cytomatrix protein)
- UACA (uveal autoantigen with coiled-coil domains and ankyrin repeats)
- EEF2 (eukaryotic translation elongation factor 2)
- TENM3 (teneurin transmembrane protein 3)
- NONO (non-POU domain containing octamer binding)
- DST (dystonin)
- HNRNPA1 (heterogeneous nuclear ribonucleoprotein A1)
- MYH9 (myosin heavy chain 9)
- DOCK5 (dedicator of cytokinesis 5)
- CDH6 (cadherin 6)
- SRRM2 (serine/arginine repetitive matrix 2)
- RBMS3 (RNA binding motif single stranded interacting protein 3)
- PBX3 (PBX homeobox 3)
- FOXP2 (forkhead box P2)
- ARID1A (AT-rich interaction domain 1A)
- HNRNPA2B1 (heterogeneous nuclear ribonucleoprotein A2/B1)
- PCDH7 (protocadherin 7)
- SEMA3C (semaphorin 3C)
- ERBB4 (erb-b2 receptor tyrosine kinase 4)
- EEF1G (eukaryotic translation elongation factor 1 gamma)
- HSP90AB1 (heat shock protein 90 alpha family class B member 1)
- ADGRV1 (adhesion G protein-coupled receptor V1)
- HIVEP2 (HIVEP zinc finger 2)
- ZNF608 (zinc finger protein 608)
- RPL3 (ribosomal protein L3)
- PCDH9 (protocadherin 9)
- DLX2 (distal-less homeobox 2)
- GREB1L (GREB1 like retinoic acid receptor coactivator)
- MAML2 (mastermind like transcriptional coactivator 2)
- OSBPL10 (oxysterol binding protein like 10)
- BRD2 (bromodomain containing 2)
- TMSB4X (thymosin beta 4 X-linked)
- KMT2D (lysine methyltransferase 2D)
- SOX5 (SRY-box transcription factor 5)
- LOC112694756 (uncharaterized LOC112694756)
- ACTN4 (actinin alpha 4)
- RERE (arginine-glutamic acid dipeptide repeats)
- CEP250 (centrosomal protein 250)
- EEF1A1 (eukaryotic translation elongation factor 1 alpha 1)
- DYNC1H1 (dynein cytoplasmic 1 heavy chain 1)
- HS3ST5 (heparan sulfate-glucosamine 3-sulfotransferase 5)
- LDHA (lactate dehydrogenase A)
- SERTAD2 (SERTA domain containing 2)
- SPTAN1 (spectrin alpha, non-erythrocytic 1)
- TRIO (trio Rho guanine nucleotide exchange factor)
- PRPF8 (pre-mRNA processing factor 8)
- SON (SON DNA and RNA binding protein)
- PDLIM5 (PDZ and LIM domain 5)
- CDH19 (cadherin 19)
- NCOR2 (nuclear receptor corepressor 2)
- CCNYL1 (cyclin Y like 1)
- FAT1 (FAT atypical cadherin 1)
- PDE4D (phosphodiesterase 4D)
- PRRC2C (proline rich coiled-coil 2C)
- CLIC4 (CLIC family member 4)
- TPM3 (tropomyosin 3)
- PLEC (plectin)
- NALF1 (NALCN channel auxiliary factor 1)
- RBM5 (RNA binding motif protein 5)
- CPNE1 (copine 1)
- BRD4 (bromodomain containing 4)
- PPP3CA (protein phosphatase 3 catalytic subunit alpha)
- DIDO1 (death inducer-obliterator 1)
- SET (SET nuclear proto-oncogene)
- PDGFC (platelet derived growth factor C)
- SMC1A (structural maintenance of chromosomes 1A)
- GIGYF2 (GRB10 interacting GYF protein 2)
- VWA8 (von Willebrand factor A domain containing 8)
- HYOU1 (hypoxia up-regulated 1)
- MACROD2 (mono-ADP ribosylhydrolase 2)
- EXOC4 (exocyst complex component 4)
- HMGA2 (high mobility group AT-hook 2)
- FUS (FUS DNA/RNA binding protein)
- MPRIP (myosin phosphatase Rho interacting protein)
- RPL37 (ribosomal protein L37)
- FLNA (filamin A)
- NFE2L1 (NFE2 like bZIP transcription factor 1)
- ITPR2 (inositol 1,4,5-trisphosphate receptor type 2)
- HERC1 (HECT and RLD domain containing E3 ubiquitin protein ligase family member 1)
- HSPA9 (heat shock protein family A (Hsp70) member 9)
- EIF4H (eukaryotic translation initiation factor 4H)
- TRAPPC9 (trafficking protein particle complex subunit 9)
- SPTBN1 (spectrin beta, non-erythrocytic 1)
- ASXL2 (ASXL transcriptional regulator 2)
- YBX1 (Y-box binding protein 1)
- ALDH1A1 (aldehyde dehydrogenase 1 family member A1)
- VEGFA (vascular endothelial growth factor A)
- BHLHE40 (basic helix-loop-helix family member e40)
- RPL7 (ribosomal protein L7)
- PPL (periplakin)
- SAMD4A (sterile alpha motif domain containing 4A)
- SKIL (SKI like proto-oncogene)
- AGAP1 (ArfGAP with GTPase domain, ankyrin repeat and PH domain 1)
- PCM1 (pericentriolar material 1)
- FXR1 (FMR1 autosomal homolog 1)
- SLC25A3 (solute carrier family 25 member 3)
- APLP2 (amyloid beta precursor like protein 2)

Decreased expression (100):
HSPA5, IMMP2L, BACH2, COL3A1, HSP90B1, PGAP1, RALGAPA1, GAPDH, ANKRD33B, CDH10, SPAG9, NRG1, PLPP1, WSB1, KDM3A, MDK, GPC3, PDIA3, MRPS30, STRN3, MAP4, CHD1, CAMTA1, VIM, TUT4,
GNAS, ROBO1, FNDC3B, ADGRL2, DYRK1A, NIPBL, KMT2C, SRP54, PHIP, TSC22D2, PPP1R12A, MARCHF6, SNX6, ZNF292, THOC2, SIPA1L3, NEBL, ZNF217, SLC5A3, MKLN1, AHNAK, JMJD1C, IRF2BP2, NOP58, PTK2,
URI1, MARCKS, BIRC6, TAF1D, ARID2, UPP1, SOX2, BRAF, SRP72, ARHGEF4, PRELID2, RAB1A, ANXA2, PRKRIP1, CDK13, RPS16, BMPR2, RPS8, P4HA1, USP53, TAS2R14, PAFAH1B1, SEC31A, NUCKS1, SSR3,
KHDRBS1, ARL6IP1, HCN1, CD2AP, VGLL3, MRPS6, EMP1, FBXO11, CEP350, ZC3HAV1, CTNNA2, TMEM87A, HS6ST2, CXADR, GOLGA4, RCOR1, ARL13B, TENM2, ZFR, KDM2A, TRA2A, TTC28, RAD21, ZMYM2, CTNNA3

Gene set: Oxaliplatin_NCI-H661
Oxaliplatin perturbation in NCI-H661 cell line (Tahoe Therapeutics)
